Organism: Homo sapiens
Source: Enrichr library LINCS L1000 Chem Pert
Set type: genes differentially expressed after treatment with a drug or compound
Resource: https://clue.io/

Up-regulated or higher (143):
ENDOU, SEPTIN6, CYP1A2, CMAS, DNMT1, EN1, TMEM97, POGLUT2, EHMT1, IL6ST, APOOL, NCR3, CMPK1, AFF1, HEMK1, COPZ2, ATP6V0A2, EGFR, HEG1, C1QA, ARHGAP35, CAMKK2, CEP85, REEP4, ARHGAP33,
EPHA3, MIF, GRWD1, DPM2, BLK, DUT, ATRX, OR1D2, PSORS1C2, TRIM2, KIT, ITGA2B, STUM, LOC100508797, ZWILCH, HCG4B, CRYGC, NPEPL1, CCDC144A, EIF1AX, WSB2, IER3, BAP1, HOMER2, TFAP2A,
PROS1, BACE1, CACNB2, SLC25A13, HAUS5, AP2S1, ARSD, EFCAB11, CCPG1, DPM3, C6orf120, EPS8L1, NR0B2, CCL5, ASMTL, DDB2, MAP2K2, TBXA2R, CCNA2, KDM6A, MEIS3P1, BTF3P11, FCGR2C, HTR5A, CSNK1E,
UBE2C, PMAIP1, NPHS1, NOX4, GOLGA1, AKAP13, MTMR7, NBR1, CAST, ABHD2, KCNMA1, ASCL1, ZNF329, AURKA, CCNC, ADAM17, COPZ1, ITGA8, NSUN6, TBC1D1, CTSS, SKIC2, NUP133, WNT7A, ACAA2,
SYNRG, EPHX2, POLG2, CSF2RA, CAPG, CDT1, ZNF821, MTF2, ALG12, FBXO24, HIP1R, NR0B1, DKK3, KCNK15, ADRA2A, TCP10L3, DDR1, RPA1, UTP25, DNASE2, IQGAP1, CRYGB, CFH, ATXN2L, HDGFL3,
CRIM1, DCHS2, RASGRP2, NPHS2, PSG1, ADCYAP1, C1QB, WSB1, SFRP1, ACOX3, IDH2, AKAP10, PTPRF, ZKSCAN5, HNRNPH2, ABCC6, RREB1, ETV2

Down-regulated or lower (91):
- IFNA2 (interferon alpha 2)
- MROH9 (maestro heat like repeat family member 9)
- GSS (glutathione synthetase)
- CDKL3 (cyclin dependent kinase like 3)
- TGFBR2 (transforming growth factor beta receptor 2)
- ATXN7L1 (ataxin 7 like 1)
- AXIN1 (axin 1)
- FBXO38 (F-box protein 38)
- ADGRE3 (adhesion G protein-coupled receptor E3)
- DSP (desmoplakin)
- GNG5 (G protein subunit gamma 5)
- CSGALNACT2 (chondroitin sulfate N-acetylgalactosaminyltransferase 2)
- CCKAR (cholecystokinin A receptor)
- APRT (adenine phosphoribosyltransferase)
- APOBEC3G (apolipoprotein B mRNA editing enzyme catalytic subunit 3G)
- IL1B (interleukin 1 beta)
- BRD7 (bromodomain containing 7)
- ZSCAN16 (zinc finger and SCAN domain containing 16)
- FZD1 (frizzled class receptor 1)
- EHD1 (EH domain containing 1)
- GATA3 (GATA binding protein 3)
- DDR1 (discoidin domain receptor tyrosine kinase 1)
- RAB27A (RAB27A, member RAS oncogene family)
- ABL1 (ABL proto-oncogene 1, non-receptor tyrosine kinase)
- ARHGAP32 (Rho GTPase activating protein 32)
- CHRNA4 (cholinergic receptor nicotinic alpha 4 subunit)
- KDM5A (lysine demethylase 5A)
- IKBKE (inhibitor of nuclear factor kappa B kinase subunit epsilon)
- EED (embryonic ectoderm development)
- CRK (CRK proto-oncogene, adaptor protein)
- SRC (SRC proto-oncogene, non-receptor tyrosine kinase)
- CBFA2T2 (CBFA2/RUNX1 partner transcriptional co-repressor 2)
- COCH (cochlin)
- CD27 (CD27 molecule)
- FOLH1 (folate hydrolase 1)
- GUCY1A2 (guanylate cyclase 1 soluble subunit alpha 2)
- GAPDH (glyceraldehyde-3-phosphate dehydrogenase)
- ADCY2 (adenylate cyclase 2)
- TCIM (transcriptional and immune response regulator)
- CLEC7A (C-type lectin domain containing 7A)
- EIF5A (eukaryotic translation initiation factor 5A)
- RPL39L (ribosomal protein L39 like)
- PSRC1 (proline and serine rich coiled-coil 1)
- BMP1 (bone morphogenetic protein 1)
- CALM1 (calmodulin 1)
- CDK16 (cyclin dependent kinase 16)
- ARHGAP25 (Rho GTPase activating protein 25)
- LST1 (leukocyte specific transcript 1)
- ZSCAN12 (zinc finger and SCAN domain containing 12)
- HFE (homeostatic iron regulator)
- DDX19A (DEAD-box helicase 19A)
- TPM1 (tropomyosin 1)
- CA12 (carbonic anhydrase 12)
- TPD52L2 (TPD52 like 2)
- SMC4 (structural maintenance of chromosomes 4)
- CASP3 (caspase 3)
- FBXL12 (F-box and leucine rich repeat protein 12)
- CACYBP (calcyclin binding protein)
- BTC (betacellulin)
- ESS2 (ess-2 spliceosome associated protein)
- ZNF84 (zinc finger protein 84)
- FGF2 (fibroblast growth factor 2)
- HNRNPL (heterogeneous nuclear ribonucleoprotein L)
- ZPBP (zona pellucida binding protein)
- ANK2 (ankyrin 2)
- ATP6V1D (ATPase H+ transporting V1 subunit D)
- ZYX (zyxin)
- LRRC15 (leucine rich repeat containing 15)
- ZNF839 (zinc finger protein 839)
- ARHGAP28 (Rho GTPase activating protein 28)
- STAT5B (signal transducer and activator of transcription 5B)
- ZZEF1 (zinc finger ZZ-type and EF-hand domain containing 1)
- BPHL (biphenyl hydrolase like)
- APOC4 (apolipoprotein C4)
- HBB (hemoglobin subunit beta)
- PPWD1 (peptidylprolyl isomerase domain and WD repeat containing 1)
- CDK2 (cyclin dependent kinase 2)
- CYP1A1 (cytochrome P450 family 1 subfamily A member 1)
- ARL1 (ARF like GTPase 1)
- EIF4G1 (eukaryotic translation initiation factor 4 gamma 1)
- HMGCS1 (3-hydroxy-3-methylglutaryl-CoA synthase 1)
- ACRV1 (acrosomal vesicle protein 1)
- DNAJC9 (DnaJ heat shock protein family (Hsp40) member C9)
- CLINT1 (clathrin interactor 1)
- EPS8 (EGFR pathway substrate 8, signaling adaptor)
- KEAP1 (kelch like ECH associated protein 1)
- ARHGAP33 (Rho GTPase activating protein 33)
- EXT2 (exostosin glycosyltransferase 2)
- GRM4 (glutamate metabotropic receptor 4)
- ATRX (ATRX chromatin remodeler)
- ABCE1 (ATP binding cassette subfamily E member 1)

Set: CPC013 NPC 24H-s1053-10.0
